Tolcapone_HepG2/C3A
Homo sapiens, Harmonizome dataset Tahoe Therapeutics Tahoe 100M Perturbation Atlas

Tolcapone perturbation in HepG2/C3A cell line (Tahoe Therapeutics)

Set type: drug perturbation
Association: gene-drug perturbation associations by differential expression of gene following drug perturbation
Measurement: gene expression by RNA-seq

Increased expression (100):
- HSP90AB1 (heat shock protein 90 alpha family class B member 1)
- SVIL (supervillin)
- FAM107B (family with sequence similarity 107 member B)
- ANKRD1 (ankyrin repeat domain 1)
- PSME4 (proteasome activator subunit 4)
- HIVEP2 (HIVEP zinc finger 2)
- PAWR (pro-apoptotic WT1 regulator)
- PCBP2 (poly(rC) binding protein 2)
- MYH9 (myosin heavy chain 9)
- EEF2 (eukaryotic translation elongation factor 2)
- DIAPH1 (diaphanous related formin 1)
- VEGFA (vascular endothelial growth factor A)
- ABTB2 (ankyrin repeat and BTB domain containing 2)
- FAT1 (FAT atypical cadherin 1)
- CCNY (cyclin Y)
- HSP90AA1 (heat shock protein 90 alpha family class A member 1)
- PABPC1 (poly(A) binding protein cytoplasmic 1)
- CRY1 (cryptochrome circadian regulator 1)
- GRB10 (growth factor receptor bound protein 10)
- TNS1 (tensin 1)
- SPAG9 (sperm associated antigen 9)
- ITGAV (integrin subunit alpha V)
- ZEB1 (zinc finger E-box binding homeobox 1)
- MKLN1 (muskelin 1)
- TF (transferrin)
- FERMT2 (FERM domain containing kindlin 2)
- SOD2 (superoxide dismutase 2)
- EPS8 (EGFR pathway substrate 8, signaling adaptor)
- TRIO (trio Rho guanine nucleotide exchange factor)
- HNRNPA1 (heterogeneous nuclear ribonucleoprotein A1)
- AKAP13 (A-kinase anchoring protein 13)
- IGF2BP2 (insulin like growth factor 2 mRNA binding protein 2)
- WAC (WW domain containing adaptor with coiled-coil)
- MYO1B (myosin IB)
- FHIP1A (FHF complex subunit HOOK interacting protein 1A)
- MACF1 (microtubule actin crosslinking factor 1)
- STRN3 (striatin 3)
- KYNU (kynureninase)
- QKI (QKI, KH domain containing RNA binding)
- KMT2C (lysine methyltransferase 2C)
- ITCH (itchy E3 ubiquitin protein ligase)
- ARHGAP9 (Rho GTPase activating protein 9)
- ERRFI1 (ERBB receptor feedback inhibitor 1)
- AHR (aryl hydrocarbon receptor)
- AFDN (afadin, adherens junction formation factor)
- ZNF644 (zinc finger protein 644)
- HNRNPR (heterogeneous nuclear ribonucleoprotein R)
- RASA2 (RAS p21 protein activator 2)
- ATP2B1 (ATPase plasma membrane Ca2+ transporting 1)
- USP47 (ubiquitin specific peptidase 47)
- CORO1C (coronin 1C)
- YTHDC1 (YTH N6-methyladenosine RNA binding protein C1)
- ZFAND3 (zinc finger AN1-type containing 3)
- FOXP1 (forkhead box P1)
- SMURF2 (SMAD specific E3 ubiquitin protein ligase 2)
- LCOR (ligand dependent nuclear receptor corepressor)
- BCL2L1 (BCL2 like 1)
- CEMIP2 (cell migration inducing hyaluronidase 2)
- EGLN1 (egl-9 family hypoxia inducible factor 1)
- EEF1A1 (eukaryotic translation elongation factor 1 alpha 1)
- KDM6A (lysine demethylase 6A)
- SORL1 (sortilin related receptor 1)
- TPM1 (tropomyosin 1)
- TNFAIP3 (TNF alpha induced protein 3)
- OPTN (optineurin)
- UBR4 (ubiquitin protein ligase E3 component n-recognin 4)
- TXNRD1 (thioredoxin reductase 1)
- RB1CC1 (RB1 inducible coiled-coil 1)
- MYO6 (myosin VI)
- HSPH1 (heat shock protein family H (Hsp110) member 1)
- SNX9 (sorting nexin 9)
- CSGALNACT2 (chondroitin sulfate N-acetylgalactosaminyltransferase 2)
- EPC2 (enhancer of polycomb 2)
- TNFRSF21 (TNF receptor superfamily member 21)
- NFAT5 (nuclear factor of activated T cells 5)
- HSPA1B (heat shock protein family A (Hsp70) member 1B)
- NUP58 (nucleoporin 58)
- ACSL3 (acyl-CoA synthetase long chain family member 3)
- FNDC3B (fibronectin type III domain containing 3B)
- MAP2K1 (mitogen-activated protein kinase kinase 1)
- SEC31A (SEC31 homolog A, COPII component)
- GAREM1 (GRB2 associated regulator of MAPK1 subtype 1)
- RTN4 (reticulon 4)
- DYRK1A (dual specificity tyrosine phosphorylation regulated kinase 1A)
- RANBP9 (RAN binding protein 9)
- CRIM1 (cysteine rich transmembrane BMP regulator 1)
- GOLGA4 (golgin A4)
- ANKRD11 (ankyrin repeat domain 11)
- HSPA1A (heat shock protein family A (Hsp70) member 1A)
- TOP1 (DNA topoisomerase I)
- C3 (complement C3)
- ABCA5 (ATP binding cassette subfamily A member 5)
- YME1L1 (YME1 like 1 ATPase)
- CUL3 (cullin 3)
- SFPQ (splicing factor proline and glutamine rich)
- DTNA (dystrobrevin alpha)
- CTNNAL1 (catenin alpha like 1)
- DDIT4 (DNA damage inducible transcript 4)
- KMT2E (lysine methyltransferase 2E (inactive))
- PSMD14 (proteasome 26S subunit, non-ATPase 14)

Decreased expression (100):
- MT2A (metallothionein 2A)
- SERPINA3 (serpin family A member 3)
- GPC6 (glypican 6)
- SERPINA1 (serpin family A member 1)
- MAML2 (mastermind like transcriptional coactivator 2)
- TIMP1 (TIMP metallopeptidase inhibitor 1)
- TMSB10 (thymosin beta 10)
- ENO1 (enolase 1)
- EHBP1 (EH domain binding protein 1)
- TPT1 (tumor protein, translationally-controlled 1)
- APOA2 (apolipoprotein A2)
- GAPDH (glyceraldehyde-3-phosphate dehydrogenase)
- LRMDA (leucine rich melanocyte differentiation associated)
- RPS19 (ribosomal protein S19)
- NPAS2 (neuronal PAS domain protein 2)
- TM4SF1 (transmembrane 4 L six family member 1)
- PLCB1 (phospholipase C beta 1)
- RPL23 (ribosomal protein L23)
- GMDS (GDP-mannose 4,6-dehydratase)
- SLC38A2 (solute carrier family 38 member 2)
- RPS6 (ribosomal protein S6)
- FRMD5 (FERM domain containing 5)
- CP (ceruloplasmin)
- RPLP1 (ribosomal protein lateral stalk subunit P1)
- RPS24 (ribosomal protein S24)
- PEG3 (paternally expressed 3)
- RPL37A (ribosomal protein L37a)
- H1-0 (H1.0 linker histone)
- AHNAK (AHNAK nucleoprotein)
- FTL (ferritin light chain)
- GPC3 (glypican 3)
- ROCK2 (Rho associated coiled-coil containing protein kinase 2)
- RPL35A (ribosomal protein L35a)
- ATP10A (ATPase phospholipid transporting 10A (putative))
- MAGI2 (membrane associated guanylate kinase, WW and PDZ domain containing 2)
- RPS12 (ribosomal protein S12)
- RPS27A (ribosomal protein S27a)
- ITGA1 (integrin subunit alpha 1)
- RPL11 (ribosomal protein L11)
- RPS21 (ribosomal protein S21)
- ZMYND8 (zinc finger MYND-type containing 8)
- ZBTB20 (zinc finger and BTB domain containing 20)
- TMEM123 (transmembrane protein 123)
- RPL31 (ribosomal protein L31)
- RPLP2 (ribosomal protein lateral stalk subunit P2)
- AKAP12 (A-kinase anchoring protein 12)
- APOB (apolipoprotein B)
- RPL34 (ribosomal protein L34)
- RNASET2 (ribonuclease T2)
- ACSL4 (acyl-CoA synthetase long chain family member 4)
- GNAS (GNAS complex locus)
- PTTG1IP (PTTG1 interacting protein)
- ASPH (aspartate beta-hydroxylase)
- OSMR (oncostatin M receptor)
- ISG15 (ISG15 ubiquitin like modifier)
- IFITM1 (interferon induced transmembrane protein 1)
- HSPA5 (heat shock protein family A (Hsp70) member 5)
- B2M (beta-2-microglobulin)
- ITPR2 (inositol 1,4,5-trisphosphate receptor type 2)
- S100A9 (S100 calcium binding protein A9)
- SLC16A3 (solute carrier family 16 member 3)
- TFPI (tissue factor pathway inhibitor)
- SOX5 (SRY-box transcription factor 5)
- EML4 (EMAP like 4)
- RPS5 (ribosomal protein S5)
- RPS29 (ribosomal protein S29)
- RPS8 (ribosomal protein S8)
- MARCKS (myristoylated alanine rich protein kinase C substrate)
- RERE (arginine-glutamic acid dipeptide repeats)
- RIGI (RNA sensor RIG-I)
- LOC112694756 (uncharaterized LOC112694756)
- RPL9 (ribosomal protein L9)
- SDC4 (syndecan 4)
- DOCK4 (dedicator of cytokinesis 4)
- RPL38 (ribosomal protein L38)
- RPL12 (ribosomal protein L12)
- APOE (apolipoprotein E)
- PGK1 (phosphoglycerate kinase 1)
- PEG10 (paternally expressed 10)
- SOX4 (SRY-box transcription factor 4)
- RPL36 (ribosomal protein L36)
- AMBP (alpha-1-microglobulin/bikunin precursor)
- WSB1 (WD repeat and SOCS box containing 1)
- P4HA1 (prolyl 4-hydroxylase subunit alpha 1)
- RPL19 (ribosomal protein L19)
- GBE1 (1,4-alpha-glucan branching enzyme 1)
- RPL28 (ribosomal protein L28)
- RPL26 (ribosomal protein L26)
- MAPK14 (mitogen-activated protein kinase 14)
- TRIM26 (tripartite motif containing 26)
- PTCHD4 (patched domain containing 4)
- APOA1 (apolipoprotein A1)
- PARP14 (poly(ADP-ribose) polymerase family member 14)
- HDAC4 (histone deacetylase 4)
- RPS14 (ribosomal protein S14)
- KIZ (kizuna centrosomal protein)
- RPS3 (ribosomal protein S3)
- ERGIC1 (endoplasmic reticulum-golgi intermediate compartment 1)
- RNF213 (ring finger protein 213)
- ELL2 (elongation factor for RNA polymerase II 2)
